# ZFX KO MOUSE GSE36921 CREEDSID GENE 1491

Organism: Mus musculus
Source: Enrichr library TF Perturbations Followed by Expression
Set type: genes differentially expressed after knockdown, knockout, mutation or overexpression of the named gene
Resource: http://www.ncbi.nlm.nih.gov/geo/

Up-regulated or higher (322):
Abitram, Actb, Actr2, Adam17, Akr1a1, Aldh18a1, Alg3, Alkbh3, App, Arih1, Arpc1b, Arpc5, Asns, Asnsd1, Atp1a1, Atp1b3, Atp2a2, Atp5f1a, Atp5f1b, Atp5f1c, Atp5if1, Atp5pf, Atp6v0a1, Atp6v0b, Atp6v0c,
Atp6v1b2, Atxn10, B2m, Babam2, Bcat1, Calr, Canx, Caprin1, Casp8, Cat, Ccl3, Cd164, Cd180, Cd34, Cd38, Cd47, Cd53, Cdk4, Cdk6, Cfl1, Chd4, Chsy1, Ciao2a, Clec4e, Clec5a,
Cltc, Cnih4, Cox18, Cox6c, Creg1, Creld2, Crip1, Csf2rb, Cst3, Cth, Ctsa, Ctsc, Ctsd, Ctsg, Ctsl, Ctsz, Cybb, Dab2, Dad1, Dars1, Dcps, Ddx21, Ddx6, Dlk1, Edem1,
Eef2, Eftud2, Eif2s1, Eif3b, Eif4b, Eif5, Elovl6, Emb, Emc2, Emilin2, Entpd4, Ero1a, Etf1, Fcer1g, Fis1, Frrs1, Fth1, Fxyd5, Ganab, Gapt, Gars1, Gart, Gatad2b, Gbp7, Gclm,
Gla, Glmp, Glyr1, Gnb1, Gng12, Got1, Got2, Grn, Gstm1, Hadh, Heatr1, Hexa, Hif1a, Hnrnpu, Hpse, Hsp90ab1, Hsp90b1, Hspa4, Hspa9, Dap, Id2, Ifi30, Ifitm1, Ifitm3, Ifnar2,
Ifngr1, Ifngr2, Ift20, Igfbp4, Il2rg, Ints7, Irf8, Itga1, Klhl5, Krr1, Lap3, Laptm5, Lcn2, Leprotl1, Lilrb4a, Lman1, Lrrc8b, Lsg1, Ly6e, Ly86, Lypla1, Macroh2a1, Malat1, Man2b1, Mapk14,
Mapkapk2, Mbnl1, Mcm7, Mdh2, Mfsd1, Mif, Milr1, Mmachc, Mmp8, Mpo, Mrpl35, Mrps21, Msn, MT2A, Psap, Mtmr9, Myd88, Nars1, Ndufb4, Ndufb6, Ndufs4, Nol9, Nop16, Nptn, Nrros,
Nt5dc2, Nt5e, Osbpl9, Ostc, Pa2g4, Papss2, Park7, Pdia3, Pdia4, Pds5a, Pecam1, Penk, Phf5a, Pigt, Pitpna, Plac8, Pld4, Plek, Plp2, Plpp2, Polr1b, Polr2a, Polr2k, Ppp1cc, Ppp2ca,
Ppp2r1a, Ppt1, Prdx1, Prep, Prkar1a, Prpf8, Cap1, Psenen, Psmb2, Psmb4, Psmd1, Psme2, Psme3, Psmg1, Rars1, Rbm3, Rbm39, Rfc4, Rfc5, Rhoa, Rhoj, Riok2, RNA28S5, Rnft1, Rpl10,
Rpl12, Rpl13a, Rpl15, Rpl3, Rpl36a, Rpl38, Rps17, Rps19, Rps2, Rps20, Rps3, Rps4x, Rps5, Rps7, Rtn3, S100a10, Samsn1, Sdcbp, Sdf2l1, Sec23ip, Sec24c, Sec31a, Sec61a1, Selenof, Sell,
Septin11, Serinc3, Serp1, Sf3b3, Sfxn1, Spp1, Sh3glb1, Skic8, Slc20a1, Slc25a12, Slc25a5, Slc35b1, Slc38a2, Slc3a2, Slc7a11, Slc7a1, Slc7a5, Smarcc1, Snora61, Snora73a, Snora73b, Snord104, Snrpb2, Snrpe, Snu13,
Soat1, Sord, Spcs2, Spcs3, Sppl2a, Sri, Srp68, Ssr1, Ssr3, St8sia4, Sting1, Stt3a, Sub1, Sync, Tarm1, Thoc3, Timm23, Tmed2, Tmed7, Tmem223, Tmem243, Tmem50a, Tmem50b, Tmsb4x, Tnpo1,
Lcp1, Tpm4, Tpp1, Tpt1, Tsn, Tspan31, Tuba4a, Tyrobp, Uba1, Ube2k, Uck2, Ucp2, Utp4, Vapa, Vdac2, Vim, Vrk1, Ybx3, Yme1l1, Ywhab, Ywhae, Ywhaz

Down-regulated or lower (217):
Nkg7, Bnip3l, Rps8, H4c2, Rps27l, Gsr, H2bc8, Insig1, Med21, Pfn1, Mpp1, Igsf6, H1f4, H4c12, Cyba, Rpl39, Rps9, H2bc7, Pcna, Mis18bp1, Adgrl4, Nae1, Hmgn2, Emd, H1f5,
Alas1, Cdk1, Prdx2, Uba52, Snord34, Vdac1, Cct6a, Lyl1, Pcbp2, Snord57, Snord35a, Hmgb2, Fdft1, Hint1, Cltb, Scarna17, Tmem147, mt-Co2, Cul1, Mtfr2, H3c4, Nabp2, Slc48a1, Snord68, Kpna2,
Pura, Tmem141, Ube2a, Arhgap45, Cep350, Snord49a, Rps24, Mrpl54, Kxd1, Npepl1, HIST2H4A, H2ac15, Anln, Rplp1, Naca, Rny3, Rps6, H2ac7, Rps18, Stk16, Rpl9, Cln6, Emp3, Tmem165, Syce2,
Pam16, Fbxo36, Terc, Pold2, Snora28, Ccnb2, H2ac25, Srgn, Snora7a, Sod1, Gria3, Snrpd1, Trappc3, Slc25a39, H1f2, Cox20, Rsrp1, Akip1, Vegfa, Gpr84, Zdhhc13, Dtwd1, Sgpp1, Tug1, Rpl13,
Baz2b, Snord32a, Nt5c3b, Snord118, Ankrd52, Scand1, Gpx1, Rnf14, H1f1, Mad2l1, Cenpv, Pcbd1, Rpl41, Rpl26, Snord82, Rgs18, Snord47, Hspa2, Hp1bp3, Rsbn1, Cited2, Nrg4, Rac2, Tmx4, Hpgd,
H4c6, Rpsa, H2ax, Snord14d, Gyg1, H4c3, Tcirg1, Ppia, Tcea1, B4galt6, Pdcd4, Tmem97, H2bc3, Rpl11, Svip, S100a11, Ergic1, Stk3, Mki67, Cd81, Fcho2, H4c1, Clec12a, Akt1, Rps28,
Pcbp1, Rpl18a, H2ac21, Zcrb1, H2bc9, Smim14, Ms4a3, Bub1, Mcee, Snord53, Rpl19, Ptpmt1, Tle5, Aup1, Dctn6, Cdc27, Slc1a5, Srpk1, Thbs1, Snora52, Snord73b, Bhlhe40, Gpx4, Ndufs8, Sh3bgrl3,
Pglyrp1, Gca, Rps29, Kdelr1, Sem1, Nxf1, Erbin, Ube2i, Fgd4, Ccr2, Mrpl19, Snord14e, Rpl36, Uqcr10, Rpl8, H2bc14, Plcb2, Cks1b, Ube2s, Snora23, Clcc1, Pgp, H4c16, NR1I4, Rnf126,
Arhgdib, Ube2j1, Ssbp2, Cers2, H3c11, Tspan32, Jun, Tnfrsf14, Cstb, Rmrp, Dhfr, H2bc6, Cd69, Vamp8, Snord49b, Gmfg, H3c10

Study: GSE36921
